LJP006 MCF7 24H-NVP-TAE684-3.33
Homo sapiens, Enrichr library LINCS L1000 Chem Pert

Set type: genes differentially expressed after treatment with a drug or compound
Resource: https://clue.io/

Up-regulated or higher (77):
- PILRB (paired immunoglobin like type 2 receptor beta)
- HBP1 (HMG-box transcription factor 1)
- NEAT1 (nuclear paraspeckle assembly transcript 1)
- STX16 (syntaxin 16)
- RFX5 (regulatory factor X5)
- RNASET2 (ribonuclease T2)
- WDR45 (WD repeat domain 45)
- POU2AF1 (POU class 2 homeobox associating factor 1)
- H2BC21 (H2B clustered histone 21)
- SULT1A1 (sulfotransferase family 1A member 1)
- GOLGA8A (golgin A8 family member A)
- SERPINF1 (serpin family F member 1)
- PNPLA2 (patatin like domain 2, triacylglycerol lipase)
- RETREG1 (reticulophagy regulator 1)
- SGK1 (serum/glucocorticoid regulated kinase 1)
- GUSBP11 (GUSB pseudogene 11)
- ACKR3 (atypical chemokine receptor 3)
- MINDY1 (MINDY lysine 48 deubiquitinase 1)
- PIK3IP1 (phosphoinositide-3-kinase interacting protein 1)
- SPDEF (SAM pointed domain containing ETS transcription factor)
- SCNN1A (sodium channel epithelial 1 subunit alpha)
- CALCOCO1 (calcium binding and coiled-coil domain 1)
- TSC22D3 (TSC22 domain family member 3)
- GOLGA8H (golgin A8 family member H)
- H2AC6 (H2A clustered histone 6)
- CD9 (CD9 molecule)
- MAGED2 (MAGE family member D2)
- GOLGB1 (golgin B1)
- MX2 (MX dynamin like GTPase 2)
- MLPH (melanophilin)
- ERBB2 (erb-b2 receptor tyrosine kinase 2)
- LAMA3 (laminin subunit alpha 3)
- GOLGA8B (golgin A8 family member B)
- TBX3 (T-box transcription factor 3)
- CXCL8 (C-X-C motif chemokine ligand 8)
- CDK5RAP3 (CDK5 regulatory subunit associated protein 3)
- IRS2 (insulin receptor substrate 2)
- PRUNE2 (prune homolog 2 with BCH domain)
- PNRC1 (proline rich nuclear receptor coactivator 1)
- ZNF652 (zinc finger protein 652)
- BNIP3L (BCL2 interacting protein 3 like)
- ERBB3 (erb-b2 receptor tyrosine kinase 3)
- SAT1 (spermidine/spermine N1-acetyltransferase 1)
- WIPI1 (WD repeat domain, phosphoinositide interacting 1)
- SOCS2 (suppressor of cytokine signaling 2)
- TFF1 (trefoil factor 1)
- SULT1A2 (sulfotransferase family 1A member 2)
- TMT1A (thiol methyltransferase 1A)
- NUCB2 (nucleobindin 2)
- TOB1 (transducer of ERBB2, 1)
- TSKU (tsukushi, small leucine rich proteoglycan)
- ZNF91 (zinc finger protein 91)
- HSD17B7 (hydroxysteroid 17-beta dehydrogenase 7)
- NDRG1 (N-myc downstream regulated 1)
- P4HTM (prolyl 4-hydroxylase, transmembrane)
- AZGP1 (alpha-2-glycoprotein 1, zinc-binding)
- HMGCS1 (3-hydroxy-3-methylglutaryl-CoA synthase 1)
- TFF3 (trefoil factor 3)
- ECHDC2 (enoyl-CoA hydratase domain containing 2)
- GPX3 (glutathione peroxidase 3)
- SEMA3B (semaphorin 3B)
- MXI1 (MAX interactor 1, dimerization protein)
- ALDH6A1 (aldehyde dehydrogenase 6 family member A1)
- RSRP1 (arginine and serine rich protein 1)
- GUSBP3 (GUSB pseudogene 3)
- FOXO4 (forkhead box O4)
- RAP1GAP (RAP1 GTPase activating protein)
- TIMP3 (TIMP metallopeptidase inhibitor 3)
- H2BC5 (H2B clustered histone 5)
- FCGBP (Fc gamma binding protein)
- SPATA20 (spermatogenesis associated 20)
- GLUL (glutamate-ammonia ligase)
- YPEL5 (yippee like 5)
- FAM117A (family with sequence similarity 117 member A)
- IGBP1 (immunoglobulin binding protein 1)
- IER3 (immediate early response 3)
- SELENBP1 (selenium binding protein 1)

Down-regulated or lower (68):
- CDC25A (cell division cycle 25A)
- USP1 (ubiquitin specific peptidase 1)
- FEN1 (flap structure-specific endonuclease 1)
- TUBB (tubulin beta class I)
- NFIB (nuclear factor I B)
- CKS1B (CDC28 protein kinase regulatory subunit 1B)
- CDK2 (cyclin dependent kinase 2)
- EGR3 (early growth response 3)
- RANBP1 (RAN binding protein 1)
- SMC1A (structural maintenance of chromosomes 1A)
- MCM5 (minichromosome maintenance complex component 5)
- LOXL1 (lysyl oxidase like 1)
- EXO1 (exonuclease 1)
- CDC6 (cell division cycle 6)
- PCNA (proliferating cell nuclear antigen)
- TMSB15A (thymosin beta 15A)
- GINS1 (GINS complex subunit 1)
- MCM10 (minichromosome maintenance 10 replication initiation factor)
- MCM3 (minichromosome maintenance complex component 3)
- COTL1 (coactosin like F-actin binding protein 1)
- DESI1 (desumoylating isopeptidase 1)
- FCER1A (Fc epsilon receptor Ia)
- TUBB6 (tubulin beta 6 class V)
- ENO1 (enolase 1)
- BRCA1 (BRCA1 DNA repair associated)
- SERPINE2 (serpin family E member 2)
- PSAT1 (phosphoserine aminotransferase 1)
- MCM4 (minichromosome maintenance complex component 4)
- POLE2 (DNA polymerase epsilon 2, accessory subunit)
- GINS2 (GINS complex subunit 2)
- CCNA2 (cyclin A2)
- CDC45 (cell division cycle 45)
- TSPYL5 (TSPY like 5)
- ASF1B (anti-silencing function 1B histone chaperone)
- SLBP (stem-loop histone mRNA binding protein)
- NPR3 (natriuretic peptide receptor 3)
- FANCI (FA complementation group I)
- CCND1 (cyclin D1)
- CD38 (CD38 molecule)
- CA2 (carbonic anhydrase 2)
- MYBL2 (MYB proto-oncogene like 2)
- PCLAF (PCNA clamp associated factor)
- RAD23B (RAD23 nucleotide excision repair protein B)
- GLRX2 (glutaredoxin 2)
- PRIM1 (DNA primase subunit 1)
- ITM2A (integral membrane protein 2A)
- MET (MET proto-oncogene, receptor tyrosine kinase)
- LMO4 (LIM domain only 4)
- MELK (maternal embryonic leucine zipper kinase)
- KIF15 (kinesin family member 15)
- EFEMP1 (EGF-like fibulin extracellular matrix protein 1)
- ZWINT (ZW10 interacting kinetochore protein)
- DNAJC9 (DnaJ heat shock protein family (Hsp40) member C9)
- EREG (epiregulin)
- LTF (lactotransferrin)
- OLFM1 (olfactomedin 1)
- PKIA (cAMP-dependent protein kinase inhibitor alpha)
- MCM2 (minichromosome maintenance complex component 2)
- DTL (denticleless E3 ubiquitin protein ligase adapter)
- TYMS (thymidylate synthetase)
- MCM6 (minichromosome maintenance complex component 6)
- DSCC1 (DNA replication and sister chromatid cohesion 1)
- CSE1L (chromosome segregation 1 like)
- TMPO (thymopoietin)
- NPM3 (nucleophosmin/nucleoplasmin 3)
- LMNB1 (lamin B1)
- RRM2 (ribonucleotide reductase regulatory subunit M2)
- CLU (clusterin)
